HNRNPK (DataSet_02_91)
Homo sapiens, KnockTF

Method: differential expression after knockdown or knockout of a transcription factor or cofactor; direction is not given

Most changed genes, in the source's order (500):
TFPI2, KLRD1, HAPLN3, FBLN2, FAM81A, MN1, CCDC136, PRDM8, SLC4A5, SSC5D, MUC12, MYOF, MGAT5B, GLI1, COL25A1, NR1I3, SLC1A3, TNS4, LAMA2, LINGO1, MYEOV, MMP3, MIR23AHG, PHF21B, ODAPH,
GNMT, TLR4, TANC2, GNRH2, BATF, EREG, KRT20, ANK1, NPR3, LEF1, CACHD1, MYOZ3, CAPN8, GPR156, INSC, RNF186, S100A3, UMODL1, SAMD12, ERC2, TSHZ2, P2RX3, ITGA5, GNAT2, DIO1,
CYP26B1, HOXC8, RAB6B, KLK2, IQCH, PLPPR3, ZNF418, PTHLH, NPPB, ZIC2, IGFL4, PLP1, ZACN, CTSE, PLEK2, HRG, PCLO, SAP25, GABRR3, KCND1, DNAAF8, CXXC4, ANKS1B, LOC100132215, TBC1D26,
ITGA10, GHRL, NT5M, MECOM, FRMD1, ENPP7, PLPP2, COL6A3, RNF150, HPSE, NKPD1, FAM9C, CAMK2A, GABRR2, TSPYL3, MAGEA9B, OTC, KCNJ15, P2RY6, CES1P1, ADCY3, IRF4, SLC26A7, PRR18, TMEM220,
GAST, SRRM5, PHEX, VSIR, RAB34, PREX1, GPBAR1, SLC23A3, GABBR1, TENT5C, RTN4R, WT1, AREG, LEMD1, LRRC17, BCO2, SLC45A4, PTPRE, ENAM, DSC3, HORMAD1, MUC4, OTOA, EOMES, CSMD3,
SOX7, FAM89A, SPATA12, LIAT1, MEG3, ARHGAP23, ASB4, PAGE2B, SLCO4C1, CDH9, ADAMTS14, DNAH12, HOXC6, KLF4, SSBP2, ZFYVE28, GDNF, GGT5, CDKN2B, SLC4A3, PRR15L, CDH23, KCNIP3, CAPN11, SPARCL1,
ANKFN1, SLAMF9, PLB1, ARMC3, SHOX2, KNDC1, GRAMD2A, CSMD1, CDHR4, FBLN5, ZNF596, PGLYRP2, TGM5, CALHM2, NR4A2, CCDC198, HMGCS2, CACNA1H, TCP11, CPNE5, LAMB3, RAB36, TMEM71, TNFSF10, GALR3,
COLQ, NOTCH1, LGALS2, MIR17HG, SAMD14, EIF4EBP3, PAX6, EPB41L3, SRGN, LYSMD2, BICDL2, CX3CR1, KCND3, SATB1, ARAP3, NAALADL1, COL1A1, RAB38, WDR72, PALLD, CYP26A1, EPHB3, TNFSF12-TNFSF13, LINC03040, RASL11B,
SLC13A4, SLC26A3, SYTL3, PSORS1C1, CLCF1, CDYL2, PRKN, UROC1, SMPD3, CYP19A1, TEKT3, KRT12, ACE2, SLC25A47, NKD2, TMEM150B, HSPB6, DGKH, TBX18, TLX2, SLC8A2, WIPF3, ARHGEF6, DUOX2, CASQ1,
GADL1, ATP2B2, HYDIN, KCNK5, SLC35F3, MMP1, MAML3, CYS1, PCDHGA9, MYO1G, TNFSF14, CD82, EMP3, GPD1, MSMB, IL11, ST6GALNAC2, SYNPO, TGFB2, ACR, RAB33A, PCDHGA7, PLA2G3, CYP4B1, SRPX2,
ECM2, APOC3, ELOVL4, SLC10A4, SCHIP1, PIP5KL1, RYR1, GNB3, RBM44, GGT6, TEX15, FBXO39, SLC23A1, WNT11, KISS1, TLL2, TRERF1, TPPP, CCDC152, ARHGAP40, ADCY10, CYP39A1, PRAM1, MED12L, SPIB,
CDO1, CNTF, IL22RA1, PLA2G12B, SLC22A7, DDX25, PLCH2, TFF1, UPK3A, KLHL17, CLDN14, DLX1, CD19, MIXL1, ATP2A1, THSD7A, GRAMD1B, CACNG4, PAX2, TRPM3, RASSF2, RASL12, EYA4, CLIP4, CYP1B1,
HTR3B, TMEM266, DSG4, HTR1D, NLRP11, ACP7, RBM11, BTLA, CXCR3, ARHGEF33, LOC63930, MAP3K6, CYP8B1, PRR22, AK7, PSTPIP2, SLIT1, ITIH1, MOV10L1, KLK6, THBS2, PHLDA2, LOC400548, TMED6, OXCT2,
LOXL2, HFM1, MIA, LGALS3, MUC13, FBXO32, IL36R, ARHGAP8, NFATC4, LTB4R, NOVA1, NTSR1, TMCC2, ADH1A, ITGAL, NGFR, IDH1, CLDND2, SLC6A16, CD72, PTAFR, ETNK2, NLRC4, SLC6A4, ATP4A,
DPYSL3, CFAP92, IL1B, SGSM1, HS6ST2, OLFML2A, OR2H1, CKMT1A, RNF112, METRNL, UPK1A, PLA2G2A, SULT1E1, ZAP70, SLC35E4, KRTAP5-9, IL20RB, ACRBP, KBTBD8, PRF1, SMPDL3A, GOLM1, MMP25, POU2F2, PLAAT2,
CPSF4L, CPA4, TMC4, TANC1, ETV2, PRX, ATXN7L2, C1orf210, IL18, GEM, CPA6, RNASE10, TMEM175, UBASH3B, TMEM40, CAPN9, EHD2, AGRP, HSD17B6, ADAM11, SHBG, KEL, ENPP4, PRKD1, HSPB8,
ACY3, CORO2B, RASSF5, RHOBTB1, TST, STMN4, GUCY2C, MAP2, IGSF9B, PAPLN, RIMS4, HRH3, RASAL1, DNAI1, EPB41L4A, PLCB2, SLC4A10, C20orf144, OLAH, SAMSN1, GRIP1, GPR61, IL23R, KCNJ9, GABRG1,
TM4SF18, FAM170A, BMPER, SLC16A9, AMOTL1, SH3RF3, SNCG, PPP1R3B, DOK7, ALOXE3, TBX1, PCDHA8, PATL2, DNM1P35, LOC93432, IDUA, KCNAB3, MINAR1, PLA2G6, NLGN3, MMP2, CNIH3, ARHGDIB, SNX32, H6PD,
SLC22A1, ESAM, CFAP263, GGNBP1, RAB31, ANKRD6, A1BG, NRP2, CYP21A2, CHST6, AKR1B15, ADAM19, SLC16A13, KCNJ10, DKK4, KRT15, SOX8, EPHA1, DDC, HAL, RND2, TMEM86A, KIRREL1, DLK2, STON1,
ZNF880, MYH3, SYP, GULP1, PKD1L1, LOC730668, EGR3, MPPED1, GGA3, PRAF2, AURKC, CLDN9, LTB4R2, LCN2, PAEP, FBXL16, MYH7, NR4A3, HOXD10, ADCY4, CPM, SPTBN5, PELI2, RASGEF1C, PTGES
